CPC006 EFO27 6H-BRD-K12184916-0.63
Homo sapiens, Enrichr library LINCS L1000 Chem Pert

Set type: genes differentially expressed after treatment with a drug or compound
Resource: https://clue.io/

Up-regulated or higher (66):
ABCA5, ABR, ACAD8, ACTG1, ADAM28, ADCY3, AGL, APMAP, ARHGAP11A, ARIH1, ARIH2, ARTN, ATF4, ATG5, ATP6V0E1, AZGP1, CACNB2, CAPN1, CAPN10, CCDC33, CCDC40, CCND2, CDADC1, CDC14B, CEND1,
CHRNA6, CLIP1, COMMD4, CREB3L1, CYP51A1, DCAF6, DCP1A, DDX27, DENR, DGAT1, DNAH6, EI24, ENPP1, EPHA3, EPS8, FGL1, FOXJ3, GPATCH3, HLA-DRA, ITGB3, KAT8, LHX1, LOC1720, MINDY3, NPBWR2,
NR2F6, NSUN5, PMP22, PMPCA, PNLIPRP2, POU5F1P4, PTK2B, RARB, RGS9, RHEB, SMC1A, SPAG7, ST3GAL6, TMEM230, TRAPPC3, VAV3

Down-regulated or lower (52):
ABCE1, ADH5, AGGF1, ANO10, ARHGAP19, ARMC9, ATP2B2, ATP6V1D, CALM1, CD44, CHN2, CPNE6, CSGALNACT2, CXCL2, CYLD, DICER1, DLGAP1, DNPH1, DPY19L2P2, EED, ERC2, ESR1, EVA1B, FAM120A, FAM13A,
FKBP4, FZD7, GDI2, GIPC1, GIT2, GPR31, GYG2, HLA-B, IGFBP1, IGFBP2, INHBE, IPO13, KLHL21, KNOP1, NRG1, PDIA6, PHGDH, PLXNA1, PMAIP1, SIKE1, SLC22A1, SMC4, SMYD3, SPEN, SPN,
SSBP2, SSTR3
